Organism: Homo sapiens
Source: Enrichr library RummaGEO DrugPerturbations 2025
Set type: genes differentially expressed after treatment with a drug or compound
Resource: https://rummageo.com/

Up-regulated or higher (103):
ADM2 ASNS ATF3 AVPI1 BCL2L11 BLTP3A BMP6 CARS1 CASC3 CCDC9 CCNB1IP1 CDSN CEBPB CEBPG CHAC1 CHGB CHMP1B CIRBP CTAGE6 CTNNA2 DDIT3 DDIT4 DDR2 DMAP1 DMRTC2
EIF1 EPHX2 FAM168B FAM219B FMO1 GARS1 GATAD1 GCC1 GDF15 GPT2 GRB10 GRPEL2 H2AC6 H2BC21 HOXB9 ID2 INHBE IRF7 ITFG2 ITPR1 JUN KDM4A KIF21B KLF4 KTI12
LENG1 LOC102724560 LOXL1 METTL25B MID1IP1 MTHFD2 MUS81 NFIL3 NFKBIL1 NIBAN1 NOP56 NUPR1 OSBPL6 PCK2 PDRG1 PEG10 PHGDH PMAIP1 POGZ PROSER1 PSAT1 PYGO2 RASSF1 RNF41 SAMD11
SARS1 SESN2 SHMT2 SLC13A5 SLC1A5 SLC7A1 SPMIP5 SPOP STC2 STK40 THBD TMEM129 TMEM268 TRIB3 TRIM25 TRIM41 TRIM66 TXNIP USP36 VLDLR VSIG2 WWC3 YARS1 ZCCHC8 ZFAND3
ZNF414 ZNF777 ZNRD2

Down-regulated or lower (134):
NYAP2, KIAA1671, RBMS2, TRIP12, IER3, RTL4, GDA, RBM3, SLC22A13, SERTAD4, LUZP1, SHISAL1, PRKDC, TNS3, BRI3BP, NUS1, AFF1, DAPK1, GCNT2, MYPN, HIF1A, ATP8B1, RAD18, MACF1, REP15,
PIK3R4, PODXL, MYCBP2, TOGARAM2, IGFBP3, RGPD4, KRT80, TLR9, WNT7B, BEST4, SLC43A3, GPRC5A, FBN2, MALT1, MAMDC2, PRICKLE1, HS3ST1, ZBED5, UTRN, F2R, ETS1, CARMIL1, PPP2R1B, PLA2R1, EARS2,
TNFAIP2, SLC7A6OS, CD47, DST, NFKBIA, HNRNPLL, WNT5A, PKLR, USP7, TGM1, KRT18, POGLUT3, USP24, PLK2, EMP1, TTC27, VSIR, KLF9, PCDHB16, NPEPPS, UXT, NEDD9, SETD7, CYS1, RARG,
ALPK2, SLC5A3, TGFBR3, SLC7A6, SYT12, SMIM29, CYRIB, PSG4, VCL, MTMR4, ANAPC5, CHD4, STEAP4, CTDSPL, HSPA4, SON, MAP3K1, ZNF808, COL12A1, THBS1, PIK3CB, DUSP5, NTN4, FRY, CNOT1,
KCTD20, EMP2, ALDH1A3, CXXC5, ZW10, FAM114A1, MAPK1IP1L, PTPRQ, CAPN2, PCNX1, AHNAK, CTXND1, SLC6A6, ANKRD37, DOCK5, ITPRIP, MYLK3, DCD, CCN2, CRYAB, GPHRA, TTC8, OLFML1, ANTXR1, FOCAD,
PRSS23, BNC2, TNFSF15, RIC1, TIPARP, CD109, CTBP2, CAV1, ELF3

Gene set: GSE201251 2 V 3 COUMARIN HUMAN
Study: GSE201251
